Organism: Homo sapiens
Source: Enrichr library Proteomics Drug Atlas 2023
Set type: proteins whose abundance changes after treatment with a compound
Resource: https://www.nature.com/articles/s41587-022-01539-0

Up-regulated or higher (150):
ABHD2, ABHD3, ACAT2, ACSS2, ALDOC, APOB, ARG2, BBS10, CALCOCO2, CASP9, CBR3, CCDC112, CD55, CD63, CDCP1, CDKN1B, CDKN1C, CETN1, CHRNA5, CMC4, CTHRC1, CYP51A1, DBI, DENND3, DHCR24,
DHCR7, DUSP4, ELOVL6, ENTPD5, ERBB3, ERG28, F2R, FADS1, FAM117A, FAR1, FASN, FBXL2, FDFT1, FDPS, FGFBP1, FGFR4, FOXC1, FRRS1, GCH1, GDF15, GNE, GRB7, H1-0, HAS3, HBA1,
HMGCR, HMGCS1, HSD17B7, HSPG2, IDH1, IDI1, IFIH1, IFIT1, IFITM3, IRF2, IRF9, ITM2C, JUND, LAMC2, LAPTM4A, LDLR, LIPH, LOXL2, LPIN1, LRFN3, LRP10, LSS, MAP1LC3B2, MISP3, MMAB,
MPV17L2, MPZL2, MSMO1, MT1F, MVD, MVK, NBR1, NCOA4, NDFIP1, NDFIP2, NDRG1, NEU1, NOTCH3, NPC1, NRP1, NSDHL, NT5E, P2RX4, PBXIP1, PCMTD1, PCSK9, PCYT2, PDCD4, PLAU, PLAUR,
PLD3, PLPP2, PRAG1, PRXL2A, PTPRD, PTPRF, PTPRS, PTPRU, PTTG1IP, R3HDM4, RAB5B, RABEP2, RAP1GAP2, RNF13, RREB1, RTN4R, S100A14, S100A16, SAYSD1, SC5D, SCD, SCNN1A, SDCBP, SERPINB1, SGMS2,
SLC16A6, SLC1A1, SLC25A1, SLC49A4, SLC67A1, SQLE, STARD4, STYK1, SYNE4, TAX1BP1, TFPI, TM7SF3, TMEM135, TMEM59, TMT1A, TNFRSF6B, TPM4, TRERF1, TRIM2, TRIM38, TSPAN3, WIPI1, XBP1, ZNF317, ZNF436

Down-regulated or lower (149):
ADIPOR1 ANLN ARHGAP11A ARHGAP19 ARHGAP44 ARHGEF17 ARSK ASAH1 ATXN1L AURKA BUB1 BUB1B CCDC85B CCN1 CCNA2 CCNB1 CCNB2 CD320 CDC20 CDC25B CDC7 CDCA2 CDCA3 CDCA5 CENPF
CEP290 CEP76 CHST7 CKAP2 CLN5 CLSPN COL14A1 CPA4 CRTC3 CTNNAL1 CUEDC2 DEPDC1B DLGAP5 DNA2 DNM1 DONSON ECT2 ENC1 ENTPD7 ERVMER34-1 ESRRA EXO1 F3 FBXO31 FOXM1
FRS2 GALNT18 GEMIN6 GLCCI1 GTSE1 HES1 HMMR HPS1 ID1 ISL2 IVNS1ABP KIF11 KIF18A KIF20A KIF20B KIF22 KIF2C KLHL2 KNSTRN KRTCAP3 LRR1 LRRC46 MAGEF1 MCM10 MSLN
MYC NAAA NAV3 NET1 NFE2L1 NOCT OBI1 ODC1 PACRGL PCLAF PDSS1 PIP5K1C PLEKHH2 PLK1 POLQ POP5 PPP1R2B PPT1 PRAF2 PROCR PROM1 PROSER2 PRR11 PRR3 PWWP2B
RCAN1 RFLNB RHOBTB3 RRM2 RUBCN SACK1D SEMA7A SERPINE1 SGO2 SLC1A5 SLC39A14 SLC3A2 SLC7A1 SLC7A2 SMAD3 SPAG5 SPDL1 STIL STK17A SYDE1 SYTL3 TACC3 TAX1BP3 TCF12 TFR2
THBS2 TK1 TNFRSF10B TOP2A TP73 TPX2 TROAP TSPAN31 TTLL4 UBE2E2 UBE2S UCK1 UGCG USP37 USPL1 VDR VSIR WDR76 WNT10B WWC1 ZBTB24 ZFP1 ZNF286A ZNF460

Set: Saracatinib
